Perturbed factor: Dmrt1 (DataSet_11_025)
Species: Mus musculus
Database: KnockTF
Method: differential expression after knockdown or knockout of a transcription factor or cofactor; direction is not given

Most changed genes, in the source's order (200):
Ca3 Ap3b2 Prmt8 Crabp2 Tph2 Rnase12 Ifitm7 Cdh1 Dppa3 Defb1 Nobox Fabp4 Nr5a2 Slco1a5 Phactr3 Tbx19 Slc5a4a Defb29 Adamts16 Cbln4 Tpbpa Cnnm1 Dppa2 Rprm 9530059O14Rik
Wnt3 Or7d9 Scn4b Paqr6 Slc9a3 Npy6r Npy Defb10 Calml3 Cntn2 Serpina1f Ehf Cldn4 Cd1d2 Bcat1 B3galt2 Or5an1b Cd2 Junb Nsg2 Klk1b22 Hddc3 Tm4sf5 Cldn8 Mocos
Fn3k Cbr3 Ryr2 Aqp9 Hcn3 Mcf2 Hfm1 Cdh16 Or6c214 Adam18 BC051142 Casp14 Gja6 Cpn1 Iqsec3 Slc38a3 Hoxa11 Steap1 Taar8c Gpr83 Lctl Fgl1 Fev Or51a5 Tnfrsf26
Tsga10 Mat1a Atoh1 Ssty1 Wnt7a Cfd Kctd14 Dmbx1 Apoc1 Insm1 Fbxw13 Defb42 E230029C05Rik Ct45a Cdkn1a Or5p5 Trpm2 Shc4 Defb11 Crisp1 Otx1 Or52d3 Tnfrsf8 Umodl1 Prb1a
Ptgs2 Foxi1 Stra8 Nr4a1 Slc67a1 Nr4a2 Gfi1 Lcn2 Mb Lgals1 Cuzd1 Gfi1b Srms Ppargc1b Chrna7 Sit1 Kcnc4 Coxfa4l3 Lrp2 Ccrl2 Fmr1nb Tbx1 Hoxa6 Kcnj4 Cnksr2
Dmrtb1 Treml6 Muc13 S100a14 AI504432 Nphs1 4932435O22Rik Dsp Hoxb1 Bmp2 Egfl6 Dpep3 Sec14l2 Asgr2 Gal3st1 Chit1 Eya1 Ctsc Gpr160 Nrtn Tex16 A930017M01Rik Pou4f1 Hoxb8 Slc25a21
Gabbr1 Noto Slitrk5 9130230L23Rik Mageb2 H2-M10.1 Cyp4f15 Or52ab4 Tbc1d4 Kirrel2 Slc6a7 Sp6 Ssty2 Or1r1 Cnga1 Pparg Hrh2 Dmrt1 Ifi204 Saa3 Cpeb4 Zp2 Adra1d Runx3 Lypd4
Epha10 Kiss1 Exo1 Nppc D430041D05Rik Cntn3 Mgst2 Slc6a12 Or10z1 Gabrb3 Zbp1 Slc2a5 2610206C17Rik Kcnj9 Plac8 Or9s14 Dio3 Atp1a3 Pou5f1 Acsm1 Aplp1 Il17b Pasd1 Dnmt3l Pcsk6
